# CPC017 A375 6H-jak3 inhibitor vi-10.0

Organism: Homo sapiens
Source: Enrichr library LINCS L1000 Chem Pert
Set type: genes differentially expressed after treatment with a drug or compound
Resource: https://clue.io/

Up-regulated or higher (86):
- AAK1 (AP2 associated kinase 1)
- ABCE1 (ATP binding cassette subfamily E member 1)
- ACTL7A (actin like 7A)
- AGPAT5 (1-acylglycerol-3-phosphate O-acyltransferase 5)
- ANKRD12 (ankyrin repeat domain 12)
- ARHGAP28 (Rho GTPase activating protein 28)
- ARIH2 (ariadne RBR E3 ubiquitin protein ligase 2)
- ARSD (arylsulfatase D)
- ASGR2 (asialoglycoprotein receptor 2)
- ASH1L (ASH1 like histone lysine methyltransferase)
- ATOSB (atos homolog B)
- ATP2B1 (ATPase plasma membrane Ca2+ transporting 1)
- ATP2B2 (ATPase plasma membrane Ca2+ transporting 2)
- ATP5PF (ATP synthase peripheral stalk subunit F6)
- ATXN10 (ataxin 10)
- AURKA (aurora kinase A)
- BCLAF1 (BCL2 associated transcription factor 1)
- BEX4 (brain expressed X-linked 4)
- BICD1 (BICD cargo adaptor 1)
- BRCA2 (BRCA2 DNA repair associated)
- BTBD3 (BTB domain containing 3)
- CACNG5 (calcium voltage-gated channel auxiliary subunit gamma 5)
- CALHM2 (calcium homeostasis modulator family member 2)
- CAP2 (cyclase associated actin cytoskeleton regulatory protein 2)
- CAT (catalase)
- CBFA2T2 (CBFA2/RUNX1 partner transcriptional co-repressor 2)
- CCHCR1 (coiled-coil alpha-helical rod protein 1)
- CCKAR (cholecystokinin A receptor)
- CCNC (cyclin C)
- CD81 (CD81 molecule)
- CEP85 (centrosomal protein 85)
- CHML (CHM like Rab escort protein)
- CLN3 (CLN3 lysosomal/endosomal transmembrane protein, battenin)
- CLPP (caseinolytic mitochondrial matrix peptidase proteolytic subunit)
- CRBN (cereblon)
- DCAF11 (DDB1 and CUL4 associated factor 11)
- DDX27 (DEAD-box helicase 27)
- DIPK2B (divergent protein kinase domain 2B)
- DLEC1 (DLEC1 cilia and flagella associated protein)
- DNAJC9 (DnaJ heat shock protein family (Hsp40) member C9)
- ENPP1 (ectonucleotide pyrophosphatase/phosphodiesterase 1)
- FAM135A (family with sequence similarity 135 member A)
- FRZB (frizzled related protein)
- GUF1 (GTP binding elongation factor GUF1)
- HLF (HLF transcription factor, PAR bZIP family member)
- HLTF (helicase like transcription factor)
- HUNK (hormonally up-regulated Neu-associated kinase)
- HUS1 (HUS1 checkpoint clamp component)
- IDH3A (isocitrate dehydrogenase (NAD(+)) 3 catalytic subunit alpha)
- IER3IP1 (immediate early response 3 interacting protein 1)
- IFT81 (intraflagellar transport 81)
- IGFBP1 (insulin like growth factor binding protein 1)
- IL22RA1 (interleukin 22 receptor subunit alpha 1)
- ITGB4 (integrin subunit beta 4)
- KAZN (kazrin, periplakin interacting protein)
- KCND3 (potassium voltage-gated channel subfamily D member 3)
- KIAA0894
- LAMB4 (laminin subunit beta 4)
- LOC220594
- LYN (LYN proto-oncogene, Src family tyrosine kinase)
- MAP4K5 (mitogen-activated protein kinase kinase kinase kinase 5)
- MTMR8 (myotubularin related protein 8)
- NPR2 (natriuretic peptide receptor 2)
- NRG1 (neuregulin 1)
- NRP1 (neuropilin 1)
- NRSN2 (neurensin 2)
- NRTN (neurturin)
- OGFOD2 (2-oxoglutarate and iron dependent oxygenase domain containing 2)
- OPRM1 (opioid receptor mu 1)
- P2RY14 (purinergic receptor P2Y14)
- P2RY2 (purinergic receptor P2Y2)
- PGRMC1 (progesterone receptor membrane component 1)
- PNOC (prepronociceptin)
- PPP2R5D (protein phosphatase 2 regulatory subunit B'delta)
- PREPL (prolyl endopeptidase like)
- RBCK1 (RANBP2-type and C3HC4-type zinc finger containing 1)
- RPA1 (replication protein A1)
- RREB1 (ras responsive element binding protein 1)
- SHTN1 (shootin 1)
- SLC26A1 (solute carrier family 26 member 1)
- SPAG1 (sperm associated antigen 1)
- TAPT1 (transmembrane anterior posterior transformation 1)
- TIMCC (TIM double twin CX3C motif chaperone)
- TM9SF1 (transmembrane 9 superfamily member 1)
- TMT1A (thiol methyltransferase 1A)
- YRDC (yrdC N6-threonylcarbamoyltransferase domain containing)

Down-regulated or lower (48):
GPATCH3 ATF6 MYL9 CADM4 ASPHD1 CAPZB GYG2 NGRN FAM149B1 TSPAN6 NPPB IL4R TFDP1 HNRNPH2 ACSBG1 COL5A1 APPBP2 CILP E2F1 DLGAP1 BET1 SH3BP5 FGFR2 HAX1 ANKRD27
FAM120A TRIB1 LSR SNHG20 RNMT BTD PSME2 CHIC2 OXCT1 IL13RA1 BIRC3 FAM50A CARMIL1 GRIN1 EPHA3 DAG1 FOXG1 DAXX HOXA10 SCP2 CAPN10 ARHGEF40 TSPAN3
